GABRA5 knockdown 96h PC3
Homo sapiens, Enrichr library L1000 Kinase and GPCR Perturbations

Set type: genes differentially expressed after knockdown, knockout, mutation or overexpression of the named gene
Resource: https://clue.io/

Up-regulated or higher (300):
ABCC5, ABCC8, ACADS, ACSBG1, ACTL6B, ADAMTS13, ADAP1, ADGRF1, ADH1C, AIM2, ALDOB, ALPG, ANAPC2, ANGPTL8, AP3B1, APCS, APH1A, APOE, ARFGAP2, ARHGAP24, ATN1, ATP6V1E1, AVPR1A, B3GALT4, B9D2,
BCL2L1, BICRA, BMP10, BRD3OS, BRSK2, BTNL3, C11orf68, CACNA1F, CASZ1, CBLB, CCDC40, CCT2, CDHR1, CELA2B, CEP250, CFAP45, CFAP46, CHN2, CHRNA4, CLDN11, CLDN9, CLDND1, CLIC1, CNPPD1, COQ8B,
CRYBB2, CSF2RA, CTDP1, DCAF4, DCTD, DDB2, DECR1, DGCR6L, DHX16, DHX32, DHX8, DNAJB2, DNAJC7, DUSP21, DUSP7, DYM, EEF1D, EEF1G, ELP6, ENGASE, EPB41L1, EPS15, ERCC2, ESR1, F2RL3,
FAM117A, FAM120C, FARP2, FASTKD4, FBXL18, FBXW4P1, FER1L4, FGF22, FLCN, FMO4, FOXC2, FOXJ1, FRYL, FSCN2, FSD1, G0S2, GALR2, GATB, GBX2, GEMIN7, GOLGA8B, GPER1, GPR143, GPR15, GRIK2,
GRIN1, GRK1, GRM8, GRTP1, GTPBP1, H1-5, H2AC18, H2AX, H4C7, H4C8, H6PD, HDAC11, HEBP1, HES1, HES2, HLA-DOA, HLA-F-AS1, HOXD12, HOXD9, HPRT1, IFT27, IGFBP7, IL12RB1, IL15, IL3RA,
ILKAP, INS, KATNB1, KCNG2, KCNJ9, KCTD13, KIF25-AS1, KLHDC2, KLHL12, KLHL2, KREMEN2, KRT19P2, LAMC2, LARP7, LGALS9, LINC01711, LLPH, LOC100506162, LOC100507619, LOC220077, LOC400084, LONP2, LRP2BP, MAD2L1BP, MAL,
MAPK11, MC3R, MDFI, MEAK7, MGAT2, MGAT5, MMP1, MMP15, MMP24, MMS19, MRM2, MRPL2, MRPS11, MTHFR, MTMR3, MVP, MXRA8, MYT1, MZF1, NAGK, NCAPH2, NCKIPSD, NEUROG1, NINJ1, NOL7,
NOLC1, NOS3, NR3C2, NR5A1, NRL, NSUN5P1, NTRK3, NTSR1, NUDT7, OPRD1, OR1F2P, OR7C1, OR7E47P, OTUD4, OXLD1, P2RX7, PCDHGA1, PCDHGA10, PCDHGA3, PDCD11, PGCKA1, PHF20L1, PKD1L1-AS1, PLA2G2E, PLLP,
POLL, PPAN, PPIE, PPIEL, PQBP1, PRDM12, PRO2964, PRPF19, PUF60, RAB1B, RAI14, RAP1A, RAP1GAP, RAP2A, RARS1, RBM22, RERGL, RNF38, RPGRIP1, RPL13, RPL23A, RPL23AP53, RPL3, RPL32, RPL35A,
RPL7A, RPL9, RPLP2, RPN1, RPS10, RPS25, RUNX1T1, RUVBL1, S100A4, SCN5A, SCTR, SCYL3, SERPINA3, SLC12A4, SLC1A4, SLC1A7, SLC22A6, SLC36A1, SLC38A10, SLC52A1, SLC5A2, SLC8B1, SMAD6, SMARCA2, SNAPC2,
SNCG, SOCS1, SPECC1L, SPIN2A, SSH3, SSTR3, STARD3, STK38, STXBP2, STYK1, SVEP1, SYT12, TAB1, TAF1, TANK, TBC1D22A, TIAL1, TIPRL, TMEM186, TMEM59, TNIP2, TNK2, TONSL, TPSG1, TRAK1,
TRAPPC6A, TRIM2, TTC12, TTC19, TTC21B, TTLL1, TTLL7, TULP1, TULP3, TXNIP, UBE3B, UBXN7, UGGT2, UPF2, VAC14, WDR25, WDR5B, XRCC4, XRCC6, YJU2B, YWHAQ, ZNF16, ZNF212, ZNF667, ZNF771

Down-regulated or lower (300):
AAK1, ABCC3, ABCF2, ADAM20, AFF2, AGMAT, AKAP5, AKIRIN2-AS1, ALOX12, ALOXE3, AMELY, AOC3, APBA1, ARHGEF11, ATG101, ATP5ME, B3GALT1, B3GAT1, BLZF1, BRIP1, BSN, BUB1, CACNB4, CADPS, CCDC28B,
CCHCR1, CCKBR, CCL25, CCL7, CDCA8, CDK5R1, CEBPZ, CEMIP2, CENPT, CHD1L, CHRD, CHRNA6, CLASP2, CLCN5, CLTB, CNTNAP2, CNTRL, COLEC10, COPS7B, COQ10B, COX16, CPLX2, CPN2, CREG1, CSF3,
CTAGE9, CUL1, CYP2U1, DCXR, DDX1, DEGS1, DENND1C, DHX30, DIAPH2-AS1, DNM1, DONSON, DPF3, DPH2, DPPA4, DPY19L1P1, DPYS, DRD2, EID1, EIF4E, EIF4G2, ELOVL4, EMC1, ENOPH1, EPB42, ERC1,
ERLIN2, ERMP1, ETF1, EXOG, EZH1, FAM110D, FAM66D, FAM90A1, FCAR, FERMT2, FGF6, FGL1, FKTN, FOXN1, FOXN2, FSTL4, GABBR2, GABRG3, GAPDH, GARNL3, GCM2, GID4, GJA9, GLRB, GOLGA2P5,
GP9, GPLD1, GPR22, GPR45, GRIK1, GSTM1, GTPBP3, GUCY1B1, GYS2, HAB1, HAUS5, HMGCS1, HMMR, HRH1, HRH4, IARS1, IARS2, IFNA1, INPP4A, INSL4, INTS15, IQCB1, JAG1, KCNK7, KIF15,
KMT5A, KNL1, KPNA4, KRTAP1-3, KRTAP4-7, KRTAP9-9, KYNU, LAMA1, LBR, LDB1, LGALS13, LMAN2, LOC730227, LRRC14, LRRC75B, LTB4R, LYPLA2P1, MAPK8IP1, MAPKAPK2, MAX, MIA3, MLLT10, MLN, MPPED1, MPZL1,
MS4A5, MST1L, MTHFD2L, MTOR, MUC8, MYCBP2, MYOG, MYT1L, NALF1, NCOR1, NDUFA5, NDUFS1, NECTIN1, NFIB, NFYA, NOSIP, NPAS3, NRF1, NRXN1, NUP58, NUP62CL, NUP85, NUP88, OR1G1, P2RY1,
PADI4, PAPOLG, PBOV1, PBX2, PCDHB1, PCDHB17P, PCDHGB5, PCNX4, PDLIM3, PEX12, PEX13, PHTF1, PITPNM3, PLK4, POLG2, PPM1A, PPP2CB, PPP2R5A, PPP6R1, PREX2, PRKN, PRM1, PRORP, PRPH2, PRSS53,
PSEN2, PSMD12, PSMD6, PTBP3, PVT1, PWP1, QKI, RAB4A, RABEP1, RALA, RANGAP1, RBM34, RFWD3, RHO, RIMS1, RPL6, RRP15, RRP1B, RTF1, RUNX2, RXYLT1, SACM1L, SAMD4B, SBF1, SCAI,
SCAND2P, SCARB2, SCCPDH, SEC14L1, SECISBP2, SEMA7A, SH3BP1, SIRT6, SLAMF7, SLC16A10, SLC29A2, SLC4A1AP, SLC6A15, SLC7A1, SMARCD2, SMC1A, SMG1, SMO, SMPD3, SOCS7, SOSTDC1, SPRED2, SPTBN4, SPTLC1, SYT2,
SZRD1, TAF5, TAS2R14, TAS2R16, TAS2R7, TCERG1, TCF3, TCF7, TEAD4, TECTA, TEF, TGOLN2, THRA, TIMM9, TLE4, TMEM242, TMEM267, TMEM50A, TNFAIP2, TNFRSF10D, TNP2, TOR1AIP1, TOR3A, TOR4A, TPM1,
TPRA1, TRIM14, TRIM9, TROAP, TRPV6, TSC22D2, TXLNG, UBE3A, UBE3C, ULK4, USP29, VPS13D, VPS45, WASL, WDFY3, WNT10B, WNT8B, XIAP, ZBTB7B, ZFP2, ZIC4, ZNF223, ZNF484, ZNF80, ZSCAN12
